Organism: Homo sapiens
Source: Harmonizome dataset Tahoe Therapeutics Tahoe 100M Perturbation Atlas
Set type: drug perturbation
Association: gene-drug perturbation associations by differential expression of gene following drug perturbation
Measurement: gene expression by RNA-seq

Increased expression (100):
EIF1, RPL4, RPS2, CCL2, PRRC2C, PTMA, HSP90AB1, HSP90B1, NAMPT, MDM2, SPTBN1, HLA-A, RPL26, CALM2, PBX1, EIF4H, RRBP1, BIRC3, RPS6, ARL6IP1, SAA2, HLA-B, RPL12, CALR, AKAP9,
RBM39, B2M, SAA2-SAA4, STAT1, TXNRD1, NPM1, NQO1, HIF1A, CP, FUS, GOLGA4, SET, RPS8, TLN1, HIPK2, HNRNPDL, RPL23, NAP1L1, SRRM2, TPM3, MYH9, TOP2A, RPS12, YWHAG, SF3B1,
PPP1R15A, RPL37A, ATP1B1, HMGB2, GIGYF2, EIF2S2, SPIDR, OGA, ENO1, ANP32B, RPS3, SRSF11, ERGIC1, PER1, KPNB1, IRS2, NFE2L1, EEF2, VCAN, RPL18, EIF3A, EIF5B, HSPD1, FTL, ATF4,
GCC2, RPL5, FKBP5, RPL34, TNFRSF10B, ALDH1A1, RB1CC1, RACK1, DNAJC5, ZBTB41, RPL37, HDLBP, ANKRD11, MPHOSPH10, PARP4, BUD31, RPS17, TPR, RPL17-C18orf32, RPL35A, SSH2, HNRNPH1, TOMM20, MT2A, XRCC6

Decreased expression (100):
- IGFBP3 (insulin like growth factor binding protein 3)
- CXCL8 (C-X-C motif chemokine ligand 8)
- GAPDH (glyceraldehyde-3-phosphate dehydrogenase)
- SERPINE1 (serpin family E member 1)
- CD44 (CD44 molecule (IN blood group))
- PHLDA1 (pleckstrin homology like domain family A member 1)
- NDRG1 (N-myc downstream regulated 1)
- FRMD4A (FERM domain containing 4A)
- POTEF (POTE ankyrin domain family member F)
- MAP1B (microtubule associated protein 1B)
- FAT1 (FAT atypical cadherin 1)
- FNDC3B (fibronectin type III domain containing 3B)
- CADM1 (cell adhesion molecule 1)
- RAI14 (retinoic acid induced 14)
- SOD2 (superoxide dismutase 2)
- SPARC (secreted protein acidic and cysteine rich)
- ATP13A3 (ATPase 13A3)
- MSN (moesin)
- UBC (ubiquitin C)
- TRIO (trio Rho guanine nucleotide exchange factor)
- P4HB (prolyl 4-hydroxylase subunit beta)
- RTN4 (reticulon 4)
- UBA6 (ubiquitin like modifier activating enzyme 6)
- RHEB (Ras homolog, mTORC1 binding)
- RND3 (Rho family GTPase 3)
- CDCP1 (CUB domain containing protein 1)
- PDIA3 (protein disulfide isomerase family A member 3)
- HSPB1 (heat shock protein family B (small) member 1)
- SLC4A7 (solute carrier family 4 member 7)
- PALLD (palladin, cytoskeletal associated protein)
- CTSD (cathepsin D)
- RNASE1 (ribonuclease A family member 1, pancreatic)
- YWHAQ (tyrosine 3-monooxygenase/tryptophan 5-monooxygenase activation protein theta)
- FAM107B (family with sequence similarity 107 member B)
- RAB1A (RAB1A, member RAS oncogene family)
- CREB5 (cAMP responsive element binding protein 5)
- PFN1 (profilin 1)
- UBE2H (ubiquitin conjugating enzyme E2 H)
- TMSB10 (thymosin beta 10)
- PALM2AKAP2 (PALM2 and AKAP2 fusion)
- YWHAZ (tyrosine 3-monooxygenase/tryptophan 5-monooxygenase activation protein zeta)
- KCNMA1 (potassium calcium-activated channel subfamily M alpha 1)
- LOXL2 (lysyl oxidase like 2)
- KIRREL3 (kirre like nephrin family adhesion molecule 3)
- PLK2 (polo like kinase 2)
- SMAD3 (SMAD family member 3)
- PKM (pyruvate kinase M1/2)
- MRPS6 (mitochondrial ribosomal protein S6)
- VEGFA (vascular endothelial growth factor A)
- GLIS3 (GLIS family zinc finger 3)
- TSC22D2 (TSC22 domain family member 2)
- EFHD2 (EF-hand domain family member D2)
- CALU (calumenin)
- S100A10 (S100 calcium binding protein A10)
- TMEM165 (transmembrane protein 165)
- KCMF1 (potassium channel modulatory factor 1)
- NCEH1 (neutral cholesterol ester hydrolase 1)
- CNOT1 (CCR4-NOT transcription complex subunit 1)
- UGCG (UDP-glucose ceramide glucosyltransferase)
- RICTOR (RPTOR independent companion of MTOR complex 2)
- TSPAN13 (tetraspanin 13)
- EGFR (epidermal growth factor receptor)
- MYADM (myeloid associated differentiation marker)
- BICD1 (BICD cargo adaptor 1)
- ATP5F1B (ATP synthase F1 subunit beta)
- AKR1B1 (aldo-keto reductase family 1 member B)
- EIF4G2 (eukaryotic translation initiation factor 4 gamma 2)
- DPYSL3 (dihydropyrimidinase like 3)
- HMGCS1 (3-hydroxy-3-methylglutaryl-CoA synthase 1)
- NRP2 (neuropilin 2)
- NHERF1 (NHERF family PDZ scaffold protein 1)
- HMGA1 (high mobility group AT-hook 1)
- SLC5A3 (solute carrier family 5 member 3)
- RIPK2 (receptor interacting serine/threonine kinase 2)
- CREB3L2 (cAMP responsive element binding protein 3 like 2)
- NAV2 (neuron navigator 2)
- ABCA1 (ATP binding cassette subfamily A member 1)
- PTBP3 (polypyrimidine tract binding protein 3)
- RAB18 (RAB18, member RAS oncogene family)
- PLEKHB2 (pleckstrin homology domain containing B2)
- GORASP2 (golgi reassembly stacking protein 2)
- ANKRD10 (ankyrin repeat domain 10)
- ANKRD17 (ankyrin repeat domain 17)
- ADAM9 (ADAM metallopeptidase domain 9)
- CD109 (CD109 molecule)
- CYB5R3 (cytochrome b5 reductase 3)
- PLEKHA5 (pleckstrin homology domain containing A5)
- P3H2 (prolyl 3-hydroxylase 2)
- PLOD2 (procollagen-lysine,2-oxoglutarate 5-dioxygenase 2)
- SPATS2L (spermatogenesis associated serine rich 2 like)
- PPP1R15B (protein phosphatase 1 regulatory subunit 15B)
- ALCAM (activated leukocyte cell adhesion molecule)
- COPA (coat protein complex I subunit alpha)
- TMBIM6 (transmembrane BAX inhibitor motif containing 6)
- NUP98 (nucleoporin 98 and 96 precursor)
- ZCCHC7 (zinc finger CCHC-type containing 7)
- USP3 (ubiquitin specific peptidase 3)
- NAP1L4 (nucleosome assembly protein 1 like 4)
- ITGA3 (integrin subunit alpha 3)
- SLC7A11 (solute carrier family 7 member 11)

Set: Nafamostat (mesylate)_A498
Nafamostat (mesylate) perturbation in A498 cell line (Tahoe Therapeutics)
